# Perturb_15239_KD_ERCC6L2_SRP349996

Organism: Homo sapiens
Source: Harmonizome dataset PerturbAtlas Signatures of Differentially Expressed Genes for Gene Perturbations
Set type: gene perturbation
Association: gene-gene perturbation associations by differential expression of gene A following perturbation of gene B
Measurement: gene expression by RNA-seq

KD perturbation targeting ERCC6L2 in primary mesenchymal stem cells isolated from bone marrow cell (Study accession: SRP349996) (PerturbAtlas)

Increased expression (100):
LGR5, STAC2, WIPF3, ARFGEF3, KIT, MBL2, HAS3, MYH3, SGIP1, PTGS2, TSPAN13, KISS1, GPRC5A, TTC9, TTBK1, CDH8, NGF, AARD, DUSP26, CPNE4, CNN1, OLR1, FILIP1L, SLC6A17, NCEH1,
GATA6, ADRB2, GRB14, CAMK2N1, PLXNC1, ITIH5, TSPAN2, MKX, CELF2, RAVER2, HCK, EDNRA, L1CAM, RBM24, SOX11, TPD52, CREB5, STAC, KCNMB1, PRKCH, SLITRK4, CDK15, NT5E, SHC4, TIAM1,
IGSF9B, DUSP8, EPB41L4B, COL4A1, NIBAN1, ENTPD3, STK32B, BDNF, GPR63, AFF3, RASGRP1, SCN9A, SYNPO2L, TM4SF20, ZNF704, SGCD, C11orf87, HAPLN3, MAP3K7CL, PAMR1, NAP1L2, CDS1, COBLL1, FAM107B, MGAT4A,
SH3RF2, MRGPRE, TINAGL1, DIAPH3, BTG3, EFR3B, SYNGR3, NOVA2, HES2, LOC728392, EFNB2, INA, FGF1, IL11, KIF1A, BACH2, TTLL7, CDH2, KCNQ4, RAP1GAP2, RASSF2, MRPL36, NF2, ABLIM1, SOD3

Decreased expression (100):
- PLIN4 (perilipin 4)
- APOE (apolipoprotein E)
- C3 (complement C3)
- CHI3L2 (chitinase 3 like 2)
- RASD1 (ras related dexamethasone induced 1)
- LGALS13 (galectin 13)
- CIDEC (cell death inducing DFFA like effector c)
- HEPH (hephaestin)
- APOL4 (apolipoprotein L4)
- TNC (tenascin C)
- GPD1 (glycerol-3-phosphate dehydrogenase 1)
- HSD11B1 (hydroxysteroid 11-beta dehydrogenase 1)
- ALOX15B (arachidonate 15-lipoxygenase type B)
- CCN4 (cellular communication network factor 4)
- CPNE7 (copine 7)
- ADRA2A (adrenoceptor alpha 2A)
- ADIPOQ (adiponectin, C1Q and collagen domain containing)
- APOD (apolipoprotein D)
- COL6A3 (collagen type VI alpha 3 chain)
- AOC3 (amine oxidase copper containing 3)
- ROS1 (ROS proto-oncogene 1, receptor tyrosine kinase)
- MTSS1 (MTSS I-BAR domain containing 1)
- TACSTD2 (tumor associated calcium signal transducer 2)
- MMP13 (matrix metallopeptidase 13)
- DPEP1 (dipeptidase 1)
- G0S2 (G0/G1 switch 2)
- NOTUM (notum, palmitoleoyl-protein carboxylesterase)
- SGPP2 (sphingosine-1-phosphate phosphatase 2)
- LSP1 (lymphocyte specific protein 1)
- FBLN2 (fibulin 2)
- ACKR3 (atypical chemokine receptor 3)
- DDX18 (DEAD-box helicase 18)
- ACSL1 (acyl-CoA synthetase long chain family member 1)
- SBSN (suprabasin)
- TMEM119 (transmembrane protein 119)
- AKR1C2 (aldo-keto reductase family 1 member C2)
- DGAT2 (diacylglycerol O-acyltransferase 2)
- AKR1B10 (aldo-keto reductase family 1 member B10)
- CLCA2 (chloride channel accessory 2)
- PITX3 (paired like homeodomain 3)
- PCOLCE (procollagen C-endopeptidase enhancer)
- FIBIN (fin bud initiation factor homolog)
- IL33R (interleukin 33 receptor)
- PF4 (platelet factor 4)
- SPARCL1 (SPARC like 1)
- AKR1C1 (aldo-keto reductase family 1 member C1)
- TGFBR3 (transforming growth factor beta receptor 3)
- ARHGEF19 (Rho guanine nucleotide exchange factor 19)
- CHI3L1 (chitinase 3 like 1)
- LCP1 (lymphocyte cytosolic protein 1)
- SRPX (sushi repeat containing protein X-linked)
- CCN5 (cellular communication network factor 5)
- PRR33 (proline rich 33)
- LCNL1 (lipocalin like 1)
- IGF2 (insulin like growth factor 2)
- ABCC3 (ATP binding cassette subfamily C member 3)
- OLFML2B (olfactomedin like 2B)
- DDIT4 (DNA damage inducible transcript 4)
- SERPINF1 (serpin family F member 1)
- VIT (vitrin)
- PTGS1 (prostaglandin-endoperoxide synthase 1)
- HMOX1 (heme oxygenase 1)
- SOCS1 (suppressor of cytokine signaling 1)
- AKR1C3 (aldo-keto reductase family 1 member C3)
- MMP3 (matrix metallopeptidase 3)
- PLEKHA6 (pleckstrin homology domain containing A6)
- SUSD2 (sushi domain containing 2)
- MMP28 (matrix metallopeptidase 28)
- CTHRC1 (collagen triple helix repeat containing 1)
- OLFML3 (olfactomedin like 3)
- RGS2 (regulator of G protein signaling 2)
- NID1 (nidogen 1)
- ABI3BP (ABI family member 3 binding protein)
- GRM4 (glutamate metabotropic receptor 4)
- CXCL1 (C-X-C motif chemokine ligand 1)
- C1QTNF1 (C1q and TNF related 1)
- TECPR2 (tectonin beta-propeller repeat containing 2)
- SLC38A3 (solute carrier family 38 member 3)
- COL7A1 (collagen type VII alpha 1 chain)
- SYT6 (synaptotagmin 6)
- CFD (complement factor D)
- KRT5 (keratin 5)
- ITGB2 (integrin subunit beta 2)
- FTH1 (ferritin heavy chain 1)
- MMP7 (matrix metallopeptidase 7)
- PTGDS (prostaglandin D2 synthase)
- SYNDIG1 (synapse differentiation inducing 1)
- VMO1 (vitelline membrane outer layer 1 homolog)
- SFRP5 (secreted frizzled related protein 5)
- IL1R1 (interleukin 1 receptor type 1)
- ALDH3A1 (aldehyde dehydrogenase 3 family member A1)
- APOL2 (apolipoprotein L2)
- GGT5 (gamma-glutamyltransferase 5)
- GAL (galanin and GMAP prepropeptide)
- P4HA3 (prolyl 4-hydroxylase subunit alpha 3)
- CLEC2D (C-type lectin domain family 2 member D)
- LAMB1 (laminin subunit beta 1)
- NMB (neuromedin B)
- NQO1 (NAD(P)H quinone dehydrogenase 1)
- WDR86 (WD repeat domain 86)
